CPC015 HT29 6H-sulpiride-10.0
Homo sapiens, Enrichr library LINCS L1000 Chem Pert

Set type: genes differentially expressed after treatment with a drug or compound
Resource: https://clue.io/

Up-regulated or higher (102):
AHCYL2, AHR, ALG12, ANAPC5, ANK2, ANXA2P1, ANXA2P2, ARMH3, BAG3, BTK, CACNA1D, CACNA1G, CCDC30, CCKBR, CCND2, CD4, CDH3, CEP104, CFLAR, CLCNKB, CNDP2, COCH, COPS7B, CTSE, CXCR4,
DHRS7, DTX2, EI24, EIF5, FERMT2, FGFR4, FKBP1A, FOSL1, FSD1, GBE1, GMFB, GNG5, IDH3G, IFNW1, IGF1R, IGFALS, IL12A, IL22RA1, IL6ST, INF2, ING1, IPPK, IQGAP1, ITGA2, ITGBL1,
IVD, JMJD7, KARS1, KCND3, KCNJ13, KCNK15, KDELR2, KDM4A, KDM4B, KLHDC8A, KLHL20, KLHL27, LAMP2, LOC145678, MOCS2, MTHFD2, NFIB, NOX1, NPM1, NPR1, NRIP3, OGT, PAF1, PARD3, PCLAF,
PDLIM4, PGAM1, PGGT1B, PGM5, PLA2G2E, PPFIBP2, PPIA, PPOX, PPP1R7, PRDM2, PRPF18, QKI, RAD50, RAP2A, RBPMS, TAFAZZIN, TAPBPL, TG, TM6SF1, TM9SF1, TMEM165, TMPRSS3, TNFRSF11B, UCP3, ULK2,
WWC2, ZNF407

Down-regulated or lower (41):
- ASAP3 (ArfGAP with SH3 domain, ankyrin repeat and PH domain 3)
- ICA1 (islet cell autoantigen 1)
- NRIP1 (nuclear receptor interacting protein 1)
- TNIP1 (TNFAIP3 interacting protein 1)
- DKFZP547G183
- AP3S2 (adaptor related protein complex 3 subunit sigma 2)
- HPRT1 (hypoxanthine phosphoribosyltransferase 1)
- CD69 (CD69 molecule)
- CD47 (CD47 molecule)
- CSRNP2 (cysteine and serine rich nuclear protein 2)
- ARL2BP (ARF like GTPase 2 binding protein)
- ZNF862 (zinc finger protein 862)
- HOOK1 (hook microtubule tethering protein 1)
- CLTA (clathrin light chain A)
- CHN2 (chimerin 2)
- EEF1D (eukaryotic translation elongation factor 1 delta)
- NALF2 (NALCN channel auxiliary factor 2)
- LINC03124 (long independently transcribed non-coding RNA 3124)
- SLC2A6 (solute carrier family 2 member 6)
- CNTNAP1 (contactin associated protein 1)
- DTNA (dystrobrevin alpha)
- CD24 (CD24 molecule)
- ATP6V0A2 (ATPase H+ transporting V0 subunit a2)
- ATXN7L1 (ataxin 7 like 1)
- CHKA (choline kinase alpha)
- ADD3 (adducin 3)
- CRY2 (cryptochrome circadian regulator 2)
- ASMT (acetylserotonin O-methyltransferase)
- CCDC40 (coiled-coil domain 40 molecular ruler complex subunit)
- DPY19L2P2 (DPY19L2 pseudogene 2)
- TOR1A (torsin family 1 member A)
- AP1M2 (adaptor related protein complex 1 subunit mu 2)
- ATXN3 (ataxin 3)
- ACTL7A (actin like 7A)
- ARHGAP35 (Rho GTPase activating protein 35)
- CHIC2 (cysteine rich hydrophobic domain 2)
- ASIC3 (acid sensing ion channel subunit 3)
- DNAJC4 (DnaJ heat shock protein family (Hsp40) member C4)
- ASPH (aspartate beta-hydroxylase)
- SKIC2 (SKI2 subunit of superkiller complex)
- APEH (acylaminoacyl-peptide hydrolase)
